Organism: Homo sapiens
Source: ChEA3 benchmark signatures
Content: genes that go up after a single transcription factor is knocked out, knocked down or overexpressed (GEO study)

Genes (305):
ACTRT3, ACVR2B, ADGRG1, AHNAK2, AIF1L, AMN1, ANGPTL5, ANKRD36B, APBB1, APOE, ARHGAP12, ARHGAP31, ARL3, ARMC6, ATP1A3, ATP6V0B, ATP6V0E1, ATP6V1C1, B3GAT3, BAZ2B, BLM, BLVRB, BRCA1, BTK, C1QL4,
CA11, CCDC47, CD68, CDC34, CDKN1A, CEP70, CFHR2, CHRNB1, CLDN17, CLLU1-AS1, CMIP, COQ10A, CORO1A, CPPED1, CPXM2, CRABP2, CRIP2, CSRNP1, CST1, CTNS, CTRL, CTSB, CUZD1, CYP24A1, CYP3A4,
DBF4, DCAF4L1, DCAKD, DCTN3, DDIT3, DENND4A, DKK4, DLG4, DLX2, DNAJC18, DPF1, DUSP1, EEIG2, EIF2AK1, ELAVL3, ELL3, EML2, EMP3, ENTREP3, ERCC1, ERF, ESCO1, FAM111B, FAM220A, FBXL20,
FGF11, FOS, FSD2, FSTL3, FTL, GABPA, GAGE2E, GCNT4, GDF15, GIP, GPANK1, H19, HES1, HMOX1, HOXA2, HOXB2, HOXB3, HOXB5, HOXB6, HSD17B6, HSP90AA6P, HSPBAP1, HYCC2, ID2, IDI2-AS1,
IER3, IFFO2, IFI30, IFIT1, IFITM1, IFITM2, IFNAR1, IFT22, IGBP1P1, IQCK, ISG20L2, JADE2, JOSD1, KANK2, KATNB1, KCNN4, KLHL24, KRT10-AS1, LCA5, LEF1, LETM2, LGALS13, LIN54, LINC00216, LINC00917,
LRCH2, LRIF1, LRRC66, LYZL1, MAP1LC3B2, MBD6, MC1R, MCOLN1, MEF2D, MET, MICA, MICB, MIMS1, MIR24-2, MIR516B2, MIR520C, MKNK2, MLLT11, MON1A, MORC3, MSL3B, MT1X, MT2A, MUC1, MYO1D,
MYO1H, NBR1, NCOR1P1, NEU1, NFAT5, NFIB, NOA1, NR2F6, NR4A2, NRARP, NSMF, NSRP1, NUAK2, NXF1, OR13C5, OSGIN1, OSTM1, PACRG, PAGE2, PALM3, PDCD4, PDHA2, PDILT, PFKFB2, PIM2,
PIP5K1P1, PKNOX1, PLA2G10, PLA2G4C, PLEKHM1, PLIN3, POLR1E, PPFIA3, PPM1D, PRAF2, PSKH2, PTPN12, RAC3, RCOR2, RGL2, RHBDD2, RHOF, RIOK3, RNASE6, RNF168, RNMT, RNU5B-1, ROCK1P1, ROCK2, RPGRIP1L,
RPL23AP53, RPS6KB1, RRAGC, RRM2, RTN2, SAT1, SBNO1, SCAF11, SCAMP1, SCARNA4, SEC24D, SEMA6B, SEPSECS, SERPINB8, SFN, SIRPB1, SKIL, SLC17A7, SLC19A2, SLC1A5, SLC25A21, SLC25A22, SLC2A1, SLC43A2, SLC4A8,
SLC68A1, SMAD7, SMC3, SNAI1, SNAPC1, SNAPC2, SNORD115-11, SNORD115-17, SNORD115-19, SNORD115-20, SNORD115-34, SNORD115-36, SNORD115-38, SNORD115-39, SNORD115-43, SNORD115-44, SNORD115-5, SNORD115-6, SNORD115-9, SNORD116-14, SNORD1B, SNORD24, SNORD49B, SOX14, SOX18,
SPAG9, SQSTM1, SSBP2, STAG1, STAG2, STEAP4, STPG1, SUMO1P3, SYT11, TAS2R10, TBC1D25, TBXA2R, TGM2, THOC2, TJP2, TMEM184A, TMT1B, TNFSF9, TNNT1, TRIML2, TSSK2, TTLL1, TTYH2, UBE2M, UGT2B4,
USP17L6P, USP2, USP42, USPL1, WASHC4, WDR35, WDR83, WWTR1, XCL2, ZFP14, ZNF114, ZNF14, ZNF143, ZNF230, ZNF25, ZNF28, ZNF382, ZNF404, ZNF443, ZNF461, ZNF468, ZNF487, ZNF565, ZNF615, ZNF654,
ZNF737, ZNF799, ZNRF3, ZP3, ZSWIM3

Experiment: SOX2 DEFICIENCY HUMAN GSE42937 CREEDSID GENE 348 UP
